BRD-K69132276
Homo sapiens, Harmonizome dataset LINCS L1000 CMAP Chemical Perturbation Consensus Signatures

Set type: small molecule perturbation
Association: gene-small molecule associations by differential expression of gene following small molecule perturbation
Measurement: gene expression by L1000 assay

Increased expression (230):
ETS2, GMNN, RAB2A, HACD2, ATP2B2, MGAT1, ADAP1, LAT2, SPAG1, NAA50, HSP90B2P, NOL4, MIA3, CNOT6, CACNA1D, PASK, ITGB5, KDM5C, RBM38, MTDH, KCND2, STK25, MISP, C2CD2L, MAPK1IP1L,
GRHL2, GCH1, INTS1, RNF6, UBE2W, AKAP11, FARP2, GTF3C5, TFRC, PRMT2IP, SLC38A1, SAMD9, GPNMB, PYGB, MC4R, DCAF15, CDC34, CSK, BSN, CYP3A5, HPCAL4, ASIC2, RPP38, SYN1, ASF1B,
ZNF432, CHODL, ZNF350, ZNF443, CDH13, WASL, VPS4B, CYRIA, ZNF200, LOXL1, STAG3, SPTBN2, GPR17, UBQLN3, CTSD, RASSF7, RB1CC1, E2F1, ASRGL1, KLK8, SYMPK, PLPPR2, CHTOP, ACRV1, DLGAP2,
KLK10, RUNDC3A, STK38L, PRND, STIMATE, AZIN1, TMEM106B, KRT23, LMTK2, PLCB1, TYW2, TCP11, KIAA0319, ABI1, ST6GALNAC5, DYRK1B, LIMK2, ZIM2, BRWD1, DOCK4, HPS5, ERGIC2, ESRRA, ARHGAP33, DKKL1,
RNF139, LGR4, FURIN, CASP3, TMPRSS4, RASAL1, PHLDA2, GAD2, EIF3M, COL10A1, CACNG3, ANKRD12, CPNE3, LRRC8E, PMAIP1, GAPDHS, NDUFA5, OSBPL8, MAP1S, ESRP1, BIK, KMT2B, LRRC40, DEDD, BCL7A,
MYOM1, SAR1B, PIN1, SCN3B, CRYBG2, WT1, PDLIM5, ZNF337, C21orf91, FRMPD4, SHANK2, MAB21L4, PRR36, RAP1A, FRMD4B, KLK11, SEC24C, TRPM4, C1orf159, CEP15, SBF1, CCNG2, DAAM1, YTHDF3, RNF31,
ALS2CL, ENTPD6, SIM2, WIPF2, MEF2D, AHCY, DUSP4, FLRT1, MRTFA, STOM, NAPA, RGS13, TOX4, CCNE1, TDO2, THOC7, SNRK, ZBED2, RIMBP2, ARL8B, S100A14, SH3GLB2, G3BP1, CGREF1, SQOR,
ZER1, CSGALNACT2, MCM4, PIN1P1, HSPB3, NKRF, SLC38A2, PPP1CB, DENND3, SAC3D1, THBS1, NT5E, SEPHS2, GPR137B, RAD21, SOS2, PPP1R13L, ZC2HC1A, GPSM2, CRB1, TARS1, HOOK1, BBC3, E2F3, API5,
STXBP3, KIF25, DNAJC6, CCNA2, SCN2A, NUSAP1, TOP6BL, SMNDC1, NOS1AP, RRAS2, AMBRA1, PLXNB1, RYR2, TSG101, NTSR2, AHI1, MRPL4, TMEM9B, WRAP73, TMEM168, PRRC1, IZUMO4, USP1, HTR1E, FZR1,
RMND5A, CATSPERZ, VAPA, EHF, DUSP8

Decreased expression (214):
DNMBP, EMP3, ZNF385D, CXCL14, ARHGEF40, CYTL1, COLGALT2, TPBG, NME4, PIGG, NOLC1, TAPBPL, ZKSCAN3, FMO4, THNSL2, CMA1, CALML3, FCGRT, ECI2, HYDIN, KRT37, MAP2K6, LRRC17, PAAF1, FN3KRP,
AFF3, LITAF, STX2, MMS19, FOXC2, ADAMTSL2, RGS19, PPP1R11, MS4A2, NOC3L, ANGPTL7, DPAGT1, ZNF154, PIGR, SORD, FZD2, CPA3, GDNF, GPR20, RXRG, ESPN, INTS9, BEX3, IGFBP6, SMAGP,
COL13A1, KRT1, NIBAN1, KCNJ12, MAGIX, DRD3, EFEMP2, TRIOBP, MYEF2, HOXA2, GLIPR1, ALG8, TCTN3, RTL8C, ZFHX4, PDE6B, TTLL5, ANO2, ARHGAP15, GLCE, ETV3, PDLIM1, DXO, SOX9, RBM28,
MSANTD2, ESRRB, SALL1, HHAT, DIO3, FZD7, MYLIP, DLGAP5, CUTA, TPSAB1, TPK1, FABP3, PDK1, SMARCAL1, ERLIN1, H2BC14, LDLRAP1, H2BC9, TFPI, SDR39U1, GUF1, GCFC2, RET, TSKU, ACLY,
LMAN2L, EPHA7, PPP2CB, C11orf21, CHAD, STAB1, HGF, ASB13, USP49, GRAP2, ANKRD40, MTNR1B, IL11RA, NUP205, ADGRE5, ABCC6, MFAP4, FEZ2, ARMCX3, GRB10, ATRAID, GTF3C2, TRO, AQP3, CYP7A1,
STXBP2, AKR1D1, LRP5L, EMILIN2, TNMD, ARL2, MRGBP, FAM215A, TNK1, SLCO4C1, BCCIP, CYP2F1, CISD1, SLC14A2, SLCO2A1, VIM, HMGA2, THAP11, STK39, RIPOR1, APTX, ZNF189, IL27RA, HACD1, CAPN2,
CRABP2, CCDC25, TLX1, TNS2, KAZALD1, IL1RAPL1, NTF3, CORO2B, HMGN5, VSX1, ENTREP3, ACSS3, SLC52A1, PBOV1, HARS2, NEK9, MAGEC3, NAALADL1, WWC3, STAB2, C5AR2, AMELY, PLIN2, UTP25, CNTNAP2,
UCK2, HAVCR1, NOP14, EXOSC10, KERA, HAAO, OLFML2A, LDAF1, DYNC1LI2, OGFOD1, DZIP3, QTGAL, CHRNA9, AQR, SLC29A1, CRX, BIN1, QDPR, COL9A3, NPY1R, PI15, ITGB1, TBC1D19, COG7, GUCY2D,
PCOLCE, STAT6, PARP4, BLVRA, KLF2, NREP, NGFR, ITPRID2, CERS6, IGFALS, SACS, CHCHD3, TNIP2, SOCS5
